Organism: Homo sapiens
Source: Harmonizome dataset Carcinogenome Chemical Perturbation Carcinogenicity Signatures
Set type: small molecule perturbation
Association: gene-small molecule perturbation associations by differential expression of gene following small molecule perturbation
Measurement: gene expression by L1000 assay

Increased expression (49):
- INPP4B (inositol polyphosphate-4-phosphatase type II B)
- CYCS (cytochrome c, somatic)
- LCN2 (lipocalin 2)
- PPARG (peroxisome proliferator activated receptor gamma)
- LPAR2 (lysophosphatidic acid receptor 2)
- ADRB2 (adrenoceptor beta 2)
- TIAM1 (TIAM Rac1 associated GEF 1)
- HLA-DMA (major histocompatibility complex, class II, DM alpha)
- SMARCD2 (SWI/SNF related BAF chromatin remodeling complex subunit D2)
- MYLK (myosin light chain kinase)
- STIMATE (STIM activating enhancer)
- TATDN2 (TatD DNase domain containing 2)
- PLCB3 (phospholipase C beta 3)
- CBR3 (carbonyl reductase 3)
- TAC4 (tachykinin precursor 4)
- BACE2 (beta-secretase 2)
- NR1H2 (nuclear receptor subfamily 1 group H member 2)
- ZFP36 (ZFP36 zinc finger CCCH-type)
- JADE2 (jade family PHD finger 2)
- AMDHD2 (amidohydrolase domain containing 2)
- CDPF1 (cysteine rich DPF motif domain containing 1)
- GSTZ1 (glutathione S-transferase zeta 1)
- UBQLN2 (ubiquilin 2)
- NUDT9 (nudix hydrolase 9)
- ATP11B (ATPase phospholipid transporting 11B (putative))
- STXBP1 (syntaxin binding protein 1)
- PLSCR1 (phospholipid scramblase 1)
- ATP6V1F (ATPase H+ transporting V1 subunit F)
- SNAP25 (synaptosome associated protein 25)
- VGLL4 (vestigial like family member 4)
- MAP7 (microtubule associated protein 7)
- VAV3 (vav guanine nucleotide exchange factor 3)
- CCL2 (C-C motif chemokine ligand 2)
- AFG3L2 (AFG3 like matrix AAA peptidase subunit 2)
- NT5C2 (5'-nucleotidase, cytosolic II)
- POLR2I (RNA polymerase II subunit I)
- TMEM147 (transmembrane protein 147)
- RRAGA (Ras related GTP binding A)
- PEX11A (peroxisomal biogenesis factor 11 alpha)
- TIPARP (TCDD inducible poly(ADP-ribose) polymerase)
- IKZF1 (IKAROS family zinc finger 1)
- NLRP2B (NLR family pyrin domain containing 2B)
- STXBP2 (syntaxin binding protein 2)
- ANO1 (anoctamin 1)
- PSMB10 (proteasome 20S subunit beta 10)
- GAB2 (GRB2 associated binding protein 2)
- FNBP1L (formin binding protein 1 like)
- DDX42 (DEAD-box helicase 42)
- PCBD1 (pterin-4 alpha-carbinolamine dehydratase 1)

Decreased expression (31):
HERPUD1, CCNB2, IARS2, TLCD3A, ISOC1, RAI14, SLC7A5, HYOU1, RPS4Y1, ADI1, PCNA, ST6GALNAC2, PUF60, YTHDF1, ZNF7, ZMIZ1, LDHD, CTNND1, NVL, PRPF4, PPP2R3C, CHMP4B, PRKDC, SCAND1, H2AC7,
TRIB1, HMG20B, ZW10, PDZD2, HEATR1, PPP2R5E

Set: CRCGN009_HEPG2_24H:N14
9-ethyl-9h-carbazol-3-amine hydrochloride 10.13 um perturbation at 24 h in HEPG2 (Carcinogenome)
